# BRD-A10523515_GSK-429286A_HA1E_24_h_10_um

Organism: Homo sapiens
Source: Harmonizome dataset LINCS L1000 CMAP Signatures of Differentially Expressed Genes for Small Molecules
Set type: small molecule perturbation
Association: gene-small molecule associations by differential expression of gene following small molecule perturbation
Measurement: gene expression by L1000 assay

Increased expression (30):
- 1060P11.3
- AGT (angiotensinogen)
- AGTR1 (angiotensin II receptor type 1)
- AKR1C3 (aldo-keto reductase family 1 member C3)
- ATP8A1 (ATPase phospholipid transporting 8A1)
- COBL (cordon-bleu WH2 repeat protein)
- DDX3Y (DEAD-box helicase 3 Y-linked)
- DNAJA3 (DnaJ heat shock protein family (Hsp40) member A3)
- DNAJC12 (DnaJ heat shock protein family (Hsp40) member C12)
- EIF1AY (eukaryotic translation initiation factor 1A Y-linked)
- GDF15 (growth differentiation factor 15)
- HBB (hemoglobin subunit beta)
- HLA-C (major histocompatibility complex, class I, C)
- HOXA10 (homeobox A10)
- KAZN (kazrin, periplakin interacting protein)
- KDM5D (lysine demethylase 5D)
- MAP3K5 (mitogen-activated protein kinase kinase kinase 5)
- MID1IP1 (MID1 interacting protein 1)
- MTCL1 (microtubule crosslinking factor 1)
- NELL2 (neural EGFL like 2)
- NQO1 (NAD(P)H quinone dehydrogenase 1)
- NRIP1 (nuclear receptor interacting protein 1)
- PRKAR2B (protein kinase cAMP-dependent type II regulatory subunit beta)
- RARRES2 (retinoic acid receptor responder 2)
- SLC27A2 (solute carrier family 27 member 2)
- SOX9 (SRY-box transcription factor 9)
- TFF3 (trefoil factor 3)
- TMT1A (thiol methyltransferase 1A)
- VCAM1 (vascular cell adhesion molecule 1)
- WNT5A (Wnt family member 5A)

Decreased expression (43):
MFAP5 TAGLN2 CLIC5 ELAVL1 RCAN1 YME1L1 CCND1 CDC42BPA ATF3 SULF1 VTCN1 RRP12 CKAP4 BHLHE41 DKK1 ZIC1 CRABP2 HMGCS1 S100A10 MXI1 GNAS TENT4A SERPINE1 ELOC FABP7
COL11A1 CYCS TCEAL2 DKK3 MYH10 CADM1 SCG2 KRT19 PTGIS PLN JAM3 NPDC1 POSTN GLIPR1 GADD45B MYL9 IGFBP3 CTSE
